# AE-95-UU45_10uM

Organism: Homo sapiens
Source: Harmonizome dataset NIBR DRUG-seq U2OS MoA Box Gene Expression Profiles
Set type: drug perturbation
Association: gene-drug perturbation associations by differential expression of gene following drug perturbation
Measurement: gene expression by RNA-seq

Dose=10uM, Terguride, Prolactin Secretion Inhibitors;5-HT2A Antagonists;5-HT2B Antagonists targeting DRD2, HTR2A, HTR2B, PRL (Novartis, 443951)

Increased expression (2):
COX8A RPLP1

Decreased expression (1):
- ARHGAP35 (Rho GTPase activating protein 35)

Link: https://pubchem.ncbi.nlm.nih.gov/compound/443951
